CRCGN015_HEPG2_48H:K10
Homo sapiens, Harmonizome dataset Carcinogenome Chemical Perturbation Carcinogenicity Signatures

wortmannin 10.0 um perturbation at 48 h in HEPG2 (Carcinogenome)

Set type: small molecule perturbation
Association: gene-small molecule perturbation associations by differential expression of gene following small molecule perturbation
Measurement: gene expression by L1000 assay

Increased expression (626):
MEF2C, NR1H2, TLN2, TBC1D17, NR1I3, NHERF4, CEBPD, RAB40C, HPX, FAM111A, GPR27, CFAP69, TMPRSS6, UPB1, PLG, CYP26A1, PLA2G6, QTRT1, FANCG, GSTK1, DNAL4, HAAO, ADGRB1, PRKCG, PHF13,
MYO1F, PAOX, CBX7, DPYS, PICK1, DTX4, DNAJC17, ARHGEF4, FRRS1L, FARP2, MAP2K5, RAPGEF4, TCEA2, CIAO3, SLC38A4, ICAM3, BRME1, CABP1, B3GNT4, HSF4, ABHD4, ITIH4, MOGAT3, SLC17A4, NEUROD6,
PPFIA2, RLN2, PNMA3, UBA7, ADH1A, LOC107987479, NPAS1, KCNJ4, GRAMD1C, NCF1, RDH5, BTBD8, AVIL, ETV2, APOL3, SEPTIN5, ITM2B, FUZ, RBPJL, NDRG1, JPH3, AFM, NRGN, EHHADH, ACO2,
DGCR2, ING4, ITIH1, GPRIN1, GRM2, MMP17, MAPK4, APOBR, CDK5RAP3, ZNF688, PLCH2, TAB1, PFKM, RDH16, PRKX, ANKS1B, VNN1, POLD1, CDC50B, ATRNL1, GUCY2D, APBB1IP, CHST1, CACNG3, ATRIP,
FANCE, SLC13A2, DGKB, ST6GALNAC2, ETFDH, ACSM2A, GHRH, SGSM3, NCKIPSD, MOCS1, ZFTRAF1, ANGPTL3, SCNN1D, CDK18, SHC3, PRSS16, GFI1B, IMPACT, KCNC4, VTN, HSFX2, CFHR3, CFHR2, GNRH2, KCNB1,
NMUR1, PTGDR2, GBA3, GDF2, VIPR1, PFKFB1, A4GALT, CDK5, CDK20, KDM8, GABRD, BDH1, PAX3, HAO2, HAO1, PRODH, TMEM59L, SNX7, MPPED1, SEMA4A, KCNQ4, NELL2, LETMD1, GRAP2, CCDC106,
NPFFR1, GRAPL, KCNIP2, ARHGEF16, CCNP, HMGCS2, IL7, CRYM, PIWIL2, TREX2, ICAM5, ITFG1, ABCB11, CAMKV, SLC27A3, GYS2, C8G, SNPH, REEP2, ACAD10, TTLL1, PRDM12, ZBTB7B, SNTA1, P2RX7,
RARG, SH3GL2, ATOH1, DOCK3, FETUB, DOC2A, CUX2, MXD3, DOC2B, RLBP1, SLC6A1, ADAP1, LMF2, SV2A, CIDEB, BSN, RGS14, FSD1, EML2, CYTH4, GCC2, IPO13, MAPK8IP2, HSD17B11, SEC14L4,
FAIM2, CYP2A6, CAPN1, APBB3, FLT3LG, NCAPH2, CNPY3-GNMT, GP9, HEMK1, BCL2L10, AMDHD2, SOD3, DDTL, RGL4, RASA3, SLC19A3, TBXA2R, FTCD, TSTD1, AP3M2, GPT, PPP1R13B, ONECUT1, DDO, CDK10,
PCLO, HHLA1, WNT11, F13B, INPP5J, CRBN, DLX5, SDHA, PRODH2, MLLT1, LDAF1, IFT140, NFKBIL1, CPTP, SLC22A17, PMM1, HOXA3, CHRNB2, PHYHIP, PLA2G4A, RAX, COL5A3, GTF2IRD2B, WNT5A, IQSEC2,
CAPN11, TCF20, AGAP2, CSRNP3, PEX6, APBA2, SCN3B, PCDHA10, CREBL2, GSTA1, PROZ, ADAMTS7, CABP2, ANKZF1, GPR162, ENTREP2, BTN3A1, PRKAR1B, APOBEC3F, ATP6V1G2, BPHL, TREH, CACNA1B, LY6G6C, FOXL1,
NOP53, NFATC4, UBE2L6, PI4KA, EXT1, MICALL2, RAB3A, ADM2, CYP21A2, SLC18A3, LIN7B, EPHA1, NMRK1, MEST, SYNGR1, PDZD7, CYP2J2, CYP2C8, CYB5R5, SNCB, SORBS1, CEBPE, KLHDC3, C8B, SLC25A20,
NRXN2, CATSPERH, EDN1, RNASE12, TARBP1, GAL3ST1, TRIM11, UNC13A, LHX5, CCDC81, EXPH5, PON3, PDK2, CHAD, MAGI2, AMHR2, KIF25, STARD5, HPCA, MUC3B, SEMA6B, LYRM9, ZNF175, RBFOX1, RAB17,
CHD6, F9, ACADL, IZUMO4, SNAP91, ZNF623, OSBP2, ZBTB7C, ATP6V1E1, DEF6, CDX4, CYP26B1, AQP7, TEF, KCNK10, MEGF6, CDK3, P4HTM, PRMT8, SAMD14, ACSM5, AKAP5, POLR1B, TMEM184B, CAMK1G,
ARHGEF9, CYP3A5, ERBB4, JRK, ATP2B3, CCHCR1, ITGB7, METTL17, FGF21, AVPR1B, RLN1, DTX2, SH3YL1, HSPB3, CYP3A7-CYP3A51P, COL5A2, NEURL1, LY6H, C8A, RAB36, DDX60, GRM5, APCS, FOXH1, GALT,
LRRTM4, CYP17A1, PHF24, ARHGEF28, SPEF1, GPAA1, JPH2, ALLC, OTC, NXPH3, TMEM106C, KLHL1, GPR37L1, LBX1, SLC22A7, BHMT, SPTBN2, UTF1, GIPR, HPGD, MAP3K7CL, SYT5, SYBU, SLC35E2B, SGPP2,
SBF1, STAT2, TRO, TUSC3, MAPK10, HOXA6, EPHX2, LOC107986346, NCR3, PTK2B, ADAMTS13, NCR2, CCNA1, TMEM223, TTC12, SHBG, SYF2, CCL15, CD163L1, SLC7A4, MAP3K10, GPR137, SNX10, BCL9, TMEM35A,
TRMT1L, SOX10, EXTL1, PSENEN, ZFR2, MPST, FOXB1, CD226, RBFOX2, IL12RB1, TESK1, UBQLN2, HDHD5, PSPN, CACNA1E, PTPRZ1, COL21A1, KIF17, CDHR5, AKR1C4, ALAS1, FSHR, RIPOR2, ADGRB2, PALM,
SACK1E, HROB, GALNT8, OXT, WDR7, IFT27, KIF22, HEYL, PNMA2, ACADS, DLGAP2, SCN8A, RORC, GABRG2, SLC22A13, TRPM8, CYP4F8, PSD4, ZCWPW1, ALX3, CTSA, GZMB, BRINP1, THBS3, KLK15,
CNNM1, CUL9, WDR19, C1RL, DGKI, ITGA7, SLITRK2, SEMA7A, CAMK2A, CYP2A7, BAIAP3, IQSEC1, CTNNA2, RPAP2, VENTX, DOK3, SLC10A1, MOB3B, P2RX4, BIRC3, PMVK, LMAN1L, SARM1, FRMPD4, DGKQ,
SUSD4, NECTIN1, LGALS4, TRIM15, BSCL2, THY1, RFX1, GMEB1, MAG, KNG1, NR1H4, POU6F2, SLC22A1, CYP39A1, CASD1, KALRN, G6PC1, AMH, SIRPA, NTRK3, TTC21B, RERGL, ENTPD2, YPEL1, KCNK5,
SPTB, TUBA3E, RNF170, TFR2, CACNB1, MORN1, GDAP1L1, STK38, TCEAL9, ADCY1, METTL4, KIF26B, EVX1, HPR, HACL2, INSRR, MYH2, ARHGAP33, ALDH1L1, PLA2G4B, GUCY2C, RAMP2, MAP3K5, GPR17, CALCOCO1,
REX1BD, SLCO1C1, HPN, GUCA2B, GLCE, FGGY, JOSD1, ARL4C, SEMA6A, CCDC134, CES2, PIH1D1, MTERF4, GPR173, GABRA4, HOXB1, PTH1R, POLH, CYB5R1, CPNE6, CYP2C18, TRMT2A, ITGAM, PCDH7, ARHGAP1,
OVOL3, ANO3, SLC6A11, CA7, TRIM46, CACNA1F, RAB6B, TMEM151B, TNNI2, GAS2L1, CLDN14, ERN1, MOBP, DPYSL4, GHR, ITGA2B, CRMP1, NTN3, VPS35L, DLX6, KCNJ9, NAGA, LINC02854, DAGLA, PRRG2,
FN3K, SLCO4C1, CERT1, PARM1, MPIG6B, CPLANE2, BSDC1, PITX3, CLEC2D, PLGLB2, CENPM, ARNT2, GPR68, DNM3, S1PR4, STOML1, RCBTB2, ANGPTL2, LTB4R, PSKH1, GJA1, GTPBP10, CTSV, PRKCD, ADAM23,
MICAL3

Decreased expression (237):
RPS4Y1, S100P, PPP2R3C, PSMD10, SLC35F2, HPRT1, YTHDF1, JPT1, C1QBP, YBX1, DDX56, CRK, RHOB, IER3, CTNNAL1, RPP38, UTP11, RHOG, UCHL3, DDX10, AKIRIN1, IDE, ALDH1A1, PPP1R14B, SRPRB,
YAF2, SRMS, IBTK, PFN1, FAM222B, BAG2, DPP3, HSPA14, HSP90AA1, CSK, ZMPSTE24, CD320, EMC8, GNAS, MTERF3, IGFBP4, PLIN2, CDK2AP1, MARCHF5, ALKBH1, PSMA6, MRPS2, BAZ1A, GTF2A2, CTR9,
RPP40, CCNJ, TSLIG3A, TXNDC9, MED17, NOL7, GNL2, ENTR1, ANKRD40, MAK16, OGFOD1, SCRN1, PPP1R2, EBNA1BP2, NAA10, FTL, DKC1, YRDC, GSPT1, LOC112694756, DERL2, ALG9, CDC20, RBMX2, GEMIN2,
HACD1, CD151, KIN, ABCE1, URB2, SBNO1, SELENOF, ECD, MEMO1, ACTG1, ZBTB35, COX5A, CHUK, MRPL12, RBM38, UCK2, CMC2, RFK, ANKRD17, CDC123, NME1, EIF4EBP1, DPP8, NR3C1, RPS6KA3,
TMEM185B, RRAGA, GYG1, SNIP1, SNRPG, NUP98, CDK8, PRMT3, CCT4, MPHOSPH10, THAP1, MRPL42, PFAS, SACS, FTSJ1, PSMG1, CRY1, SEC23A, VBP1, SEC16A, SMTN, PDS5A, DENND4C, TARS1, TASOR2,
ANXA5, TRIT1, CHMP7, SSR1, VPS4A, MRPL3, GTF2E2, IPO4, KIFBP, DAZAP1, PPRC1, FOXF1, HLA-DRB4, RCOR1, DNAJC3, MTIF2, COPB1, NDUFS5, RNASE7, PSMC4, RAP1GDS1, AKT1, EGLN1, NOLC1, NELFCD,
FIP1L1, TPM4, NFKB1, COX7B, CCT3, EIF4E, SOCS5, TBC1D1, PRELID3B, RPL27A, AIMP2, ABITRAM, WDR77, RIOX1, TPGS1, TMEM33, RPN2, BYSL, SLIRP, CAP1, DNMBP, JAM3, DHX29, MRGBP, DCBLD2,
SSR3, APOA2, COMMD3-BMI1, ILK, PRMT5, BANF1, ZPR1, MED28, GNG5, PLIN3, RPL26L1, RPS7, RPS29, HSD17B12, TIGAR, ASF1A, PSMA4, TIMM17A, NLRP2B, PRKRA, EXT2, ID3, AGO2, SNRPB, ASCC1,
PPM1D, RPS19, ATP5F1E, RYK, GABPB1, RBM14-RBM4, INPP5A, CALM2, IL13RA1, THOC2, LRRC59, ZNF143, MIS18A, RNF111, NOL8, DNAAF2, RPL9, BPNT2, QTRT2, RPL38, JAM2, KPNA3, PSME4, PABPC1, APOH,
PSMA1, HEATR1, MIS12, E2F6, UBE2A, MRPL58, RIOX2, FASTKD5, EEF1E1, MBD5, TRIM32, BTBD3
